# 3hr desmopressin acetate

Organism: Rattus norvegicus
Source: Enrichr library TG GATES 2020
Set type: genes differentially expressed in rat or human cells and tissues after a compound
Resource: https://toxico.nibiohn.go.jp/english/

Genes (264):
Wwc1, Gzma, Pim3, Pcp4l1, Nnmt, Gar1, Zcchc24, Sgk1, Kansl1, Alas1, Inhba, Tcf7l1, Dipk2a, Tbc1d9, Utp4, Wdr12, Phf19, Eepd1, Tsen2, Tsr1, Mrps2, Klhl25, Trim27, Ablim3, Pdzrn3,
Abcg8, Chlsn, Letm1, Ctps1, Rrs1, Nxpe1, Akap8l, Fbxl17l1, Tnfrsf11b, Mpdz, Afg2a, Asl, Arhgap26, Enc1, Tmem140, Ccdc28a, Elovl2, Nr1i3, Mtmr7, Dus4l, Mybbp1a, Setmar, Slc46a3, Dph5, Rdx,
Prdm10, Gpatch4, Trmt61a, Ppfibp2, Apex1, Nudt4, Chd7, Tmem268, Slc41a3, Lrif1, Utp15, Ticam1, Zfhx3, Noc4l, Cebpb, Il1a, Rpia, Lims2, Klf2, Riox1, Usp36, Prim1, Trmt6, Ldlrap1, Clca2,
Zfp467, Ssx2ip, Wdr75, Far1, Tmcc3, Cyb561a3, Slc29a1, Meis2, Azin1, Coq10b, Meox2, Ndufaf4, Eif2b3, Plekhb1, Gnl3, Tcf7l2, Erbb3, Mcm10, LOC100912041, Ralgps2, Eif4ebp2, Gpcpd1, Eef1e1, Nfia, Ypel2,
Dnajc12, Ly75, Bcar3, Cd163, Rhpn2, Polr1b, Polr1e, Ap1s2, Tcp11l2, Got1, Bhlhe40, Golt1a, Dbr1, Abcg5, Rell1, Sult1c2a, Slc5a12, Ifi44, Gadd45g, Utp25, Mocos, Tspyl4, Sox4, Ext1, Zfp612,
Ddx31, Pkdcc, Rpp38, Ube2g2, Cpt1a, Ppan, Ttpal, Tm6sf1, Tnfaip8l3, Slc25a21, Slc25a15, Zbtb4, Ccn2, Heatr1, Cxcl9, Ddx21, Mak16, Sox6, Chac2, Wdr43, Nop56, Bhlha15, Ccdc86, Nifk, Phldb2,
Nfe2, LOC100912151, C10h5orf15, Pptc7, ZFP750, Rab40b, Ttc28, Ldhb, St3gal1, Rasgef1b, Mbtd1, Tsc22d3, Sdc1, Hspa14, Eif1a, TMEM170, Afg2b, Tef, Zfp189, Ube2h, Eef1akmt2, Nfkbia, Zfyve21, Nol8, Cyp26a1,
Gtpbp4, Ccr5, U2af1, Homer1, Carhsp1, Lpin2, Zfyve1, Ppp1r15a, LOC102554026, Nop58, Pira2, Tsku, Pde4dip, Irak3, Acox2, Bmf, Cd300a, Rb1, Samd4b, Cdh17, Palm2akap2, Rpf2, Crem, Slc35e1, Amigo2,
Arhgap6, Slc16a6, Bysl, Mknk2, Sec23b, Nolc1, Atg9a, C2cd2l, Otud6b, Tmem178a, Sds, Mapkapk2, Ddx18, Abcb9, Hsd17b2, Tbcel, Slc39a6, Nampt, Golm1, LOC102550246, Arrdc3, Noct, Sez6, Ddit4, Ypel5,
Timm9, Rrp1b, Dusp6, Jmjd6, Ift25, Lyst, Gna14, Ctdsp2, Pde4b, Atxn7l1, Mdn1, Ppat, Nufip1, Ccng2, Slc38a2, Amigo3, Rrp9, Nop2, Polr1f, Nop14, Atad3a, ZMIZ1OS1, Atp1b1, Rrp12, Pcsk9,
Prmt5, Slpi, Poglut3, Pltp, Tob2, Rnf125, Pak1ip1, Wdr3, Gskip, H6pd, Esrrg, Trub1, Mafb, Wsb1
